Organism: Homo sapiens
Source: Harmonizome dataset LINCS L1000 CMAP Chemical Perturbation Consensus Signatures
Set type: small molecule perturbation
Association: gene-small molecule associations by differential expression of gene following small molecule perturbation
Measurement: gene expression by L1000 assay

Increased expression (8):
- EPHB2 (EPH receptor B2)
- ZMYM2 (zinc finger MYM-type containing 2)
- KLHDC2 (kelch domain containing 2)
- RPS4Y1 (ribosomal protein S4 Y-linked 1)
- ACSM5 (acyl-CoA synthetase medium chain family member 5)
- NOX1 (NADPH oxidase 1)
- APOM (apolipoprotein M)
- ALDH8A1 (aldehyde dehydrogenase 8 family member A1)

Decreased expression (2):
- TOMM34 (translocase of outer mitochondrial membrane 34)
- DFFA (DNA fragmentation factor subunit alpha)

Set: azlocillin
